TGFBR1 knockdown 96h A375
Homo sapiens, Enrichr library L1000 Kinase and GPCR Perturbations

Set type: genes differentially expressed after knockdown, knockout, mutation or overexpression of the named gene
Resource: https://clue.io/

Up-regulated or higher (300):
DRD3, ZNF771, PRR34, IL9R, IL12RB1, JAK3, TANK, GTPBP10, DMPK, PRDM16, CABP2, OPRL1, XYLB, ADRB1, PARP11, HGFAC, FETUB, AVPR2, EFNA2, POU3F4, CCDC33, MAP3K13, SLC9A2, SARDH, ADAM17,
NFKB2, MOS, GTF2H1, GNGT1, HOXD12, TEF, FBXW10B, MECP2, ABHD8, CPLANE2, SGCD, IGH, TBX1, TMEM151B, UCP3, LRRC3, ANGPT4, NKAIN1, CLTC, ECE2, TSSK1B, PNPLA2, CCDC92, MYBPC3, DNAJB12,
CCIN, SPTBN4, CYP2A7P1, ZNF787, PSG7, PRX, PIGQ, ABO, OXSR1, MAGEB3, TEDAR, KRT36, FZD9, SEMA4G, SLC18A3, ADAMTS8, TRBV10-2, PTPN1, FAM215A, FBXW11, PLA2G2F, STAB2, ALX4, NTN3, STMN3,
IGLV6-57, SPCS3, TSG101, SOX14, IFT140, CXCL2, NKX2-5, HTR7P1, ARSD, WDR25, DLX4, MSI1, ADORA1, KCNC2, GPR68, IRS4, GFOD3P, PLCB3, LPAL2, TLR6, CFAP410, LOC100129648, DLX6, PPY2P, KSR1,
RBMXL2, PDX1, ZNF710, AP3B1, CROCCP3, HGC6.3, SCTR, MED25, FLJ20712, ST3GAL4, PGK2, GRID2, ALX3, CPLX2, GPR135, LOC729164, POFUT2, CCL7, VWA7, FBXO40, WDR55, FBXL18, MIR600HG, TREX2, MTMR8,
MYH13, ELAC1, RASGRP2, CACNG5, HLA-DOA, ZNF480, PPP1R2C, SFRP5, PSG4, SLC35A2, DLGAP4, PRPF31, PLEKHH3, ZNF440, CCAR2, SLC15A1, VPS26C, CDK2, BACH1, PYGO1, HLA-DRB4, FCHSD2, GLP1R, CLDN9, PKNOX2,
ETFDH, DOK4, RER1, GTF2A2, TLX2, SPTB, ACHE, NFYA, CRYGC, ICMT, CHAT, ONECUT1, ADAM3A, LOC57399, DGCR6L, TNP2, MAPRE3, KRT3, HES1, HSBP1, SEMA3D, P2RX3, H4C7, ALDOAP2, SPSB1,
LY6G6E, MAPK8IP3, HMX1, CIB2, OR3A2, PKD1, MYO7B, CSNK1G1, SLC6A11, CYP2W1, COPB1, GIPR, IDUA, RBBP9, KDM4A, SMPD1, JPH2, GP9, CACNA1G, CBX8, FOXL1, AKAP5, CDX4, NKX2-8, SLC26A1,
BRSK2, HES2, UBE2D1, GSG1, P4HTM, SCNN1D, INPP1, RGS11, CHRNA4, TP53AIP1, ELOA2, SRD5A3, PRDM8, HRH2, EMX1, MYH15, SLC8A1, PPP6R1, ARMC9, AFF3, CNGB1, ACTR1A, TRBC2, MYO1B, CDK5R1,
ZPR1P1, BTNL3, FNDC8, CACNA1E, TBC1D22B, VAV2, GRM1, PRRG2, ST8SIA2, ADRA1D, DYRK1B, AAGAB, MTMR1, RPS19, PRDM9, SSTR5, SEC14L4, TONSL, SYT5, PHKG1, GPR85, MC3R, CNOT3, SCN2B, OPRD1,
CCT8L2, LMX1B, P2RY6, RNF6, GPR45, TULP1, IL36R, FOXB1, ZKSCAN5, OCM2, SPAG11A, GBX2, MYCNOS, ASIP, WRNIP1, CADM4, ZBTB1, PLCH1, MAPK4, VAX2, THAP9, MEGF6, ART1, DNAH9, RGR,
TEX13A, APC2, KCNQ4, DHX34, KLK15, TSGA10, CCDC9, ATP1B4, GRIP1, NEUROG2, NMUR1, FGF8, RHPN1-AS1, GRIK5, SPATA31C2, MKRN7P, GJA8, FABP2, TRIM48, BTF3P11, GDNF, AFDN, CTAGE11P, ETV3, HYDIN

Down-regulated or lower (300):
AAK1, ACSL6, ACTMAP, ADAM20, ADAMTS7, ADAMTSL4, ADCYAP1R1, AGFG1, AKIRIN2-AS1, APAF1, APBA1, AQR, ARHGAP33, ARHGEF15, ASCL3, ATAD5, ATF7, ATG16L1, ATG3, ATP5ME, ATP6V0A2, B4GALNT1, BCS1L, BRD7P3, C14orf93,
C5AR2, CAD, CADPS, CAMK2G, CCDC85B, CCHCR1, CCL16, CDC20, CDH8, CEBPA, CEP164, CEP41, CNKSR2, CNTRL, COLQ, CTAGE1, DBF4B, DDB2, DDX28, DHODH, DIAPH3, DKFZP434C153, DMC1, DOCK6, DPH2,
DTNB, DUS2, EEF1G, EPS15L1, ERC1, EXOSC2, EZH1, FAM76A, FANCA, FASLG, FASTKD2, FBXW4P1, FMO6P, FOSL1, FOXN3-AS2, FOXP3, FSHR, G3BP1, GABPB1-IT1, GARNL3, GEMIN2, GEMIN7, GLI2, GMEB1, GNL3L,
GOLGA1, GPATCH1, GPATCH8, GPR12, GPR21, GPR50, GPR75, GRIA4, GRIN2C, GRM6, GRM7, GSN-AS1, GSTCD, GTSE1, GUCY2F, H2AC15, H2AC16, H2AC4, H3-4, H3C7, H4C2, H4C4, H4C6, HAUS5, HECW1,
HFE, HMGN2, HMGXB4, HNRNPDL, HS2ST1, HTR1E, HTR2A, IFNA5, IGHV5-78, IKZF2, IL12RB2, INKA2, INSRR, ITIH4, KIAA0087, KIAA0586, KIR2DS2, KIR2DS3, KMT2A, KRT38, KRTAP4-7, KRTAP5-9, LBR, LCOR, LOC100093698,
LOC100272228, LOC100287483, LOC441601, LRP1B, LRP5L, LRRC40, LSM14A, LUZP2, MAGOH2P, MAP7D3, MAU2, MBNL1, MMRN2, MS4A2, MSH4, NCBP1, NELFA, NFX1, NOL12, NRF1, NSUN7, NTNG1, NUP214, NUP88, OCLM,
OPRM1, OR10H3, OR10J1, OR11A1, OR1D2, OR1E1, OR1F2P, OR2B2, OR2J3, OR3A1, OR5I1, OR7A10, OR7A17, OR7E24, P2RY1, P2RY4, PAICS, PAOX, PART1, PATZ1, PCDH11Y, PCSK7, PDPR, PEX5L, PHAF1,
PHF24, PKDREJ, PLA2G6, PLS1, PMS2P4, POLDIP3, POLR1HASP, POLR2A, POLR2I, POM121, POU6F1, PREX2, PRPS1L1, PRSS23, PSG11, PSMD5, PURG, PWP2, RABL3, REG1CP, RFPL1S, RGS6, RGSL1, RNF17, RPL21,
RPL27, RPL30, RPL32, RPL41, RPL7, RPL7A, RPL9, RPS10, RPS12, RPS13, RPS14, RPS15, RPS18, RPS27, RPS3A, RPS4X, RPSA, RRH, SAP30, SBNO1, SDHD, SETD4, SF1, SF3A1, SH3TC2,
SIK2, SLC24A2, SLC5A7, SLC66A3, SLC6A2, SLCO1A2, SNX29P2, SOX18, SOX2, SPAM1, SPIN2A, SPINT3, SQSTM1, SRSF10, SUGP2, SYCP1, SYN3, SYPL1, TAAR3P, TADA2A, TAF1, TAF1C, TAS2R13, TAS2R14, TAS2R4,
TAS2R7, TAS2R8, TCP10L, TDRKH, THAP11, TIMELESS, TIMM9, TMCO6, TMEM109, TMEM209, TMEM8B, TNNI3K, TRAIP, TRPM3, TTC12, TUBA8, TULP2, UBC, UBQLN2, UBXN1, ULK4, USE1, USP19, VDAC1, VIPR2,
XPA, YY2, ZBTB3, ZCCHC4, ZFP2, ZFP30, ZIC4, ZNF142, ZNF177, ZNF197, ZNF205-AS1, ZNF221, ZNF235, ZNF280B, ZNF3, ZNF391, ZNF471, ZNF493, ZNF507, ZNF783, ZNF839, ZNF85, ZP2, ZSCAN12, ZSWIM1
